Organism: Homo sapiens
Source: Harmonizome dataset LINCS L1000 CMAP CRISPR Knockout Consensus Signatures
Set type: gene perturbation
Association: gene-gene associations by differential expression of gene A following perturbation of gene B
Measurement: gene expression by L1000 assay

Increased expression (249):
GAPDH LYZ MAP7 PCNA SIRT3 CCNB2 MCOLN1 JCHAIN AKR7A2 CENPU SERPINA1 PRDX4 CXCL9 SEC23A PTK2 AKR7A3 TPSAB1 RPA3 DCK FRZB CDH3 POLE2 ID1 NPY DEGS1
IDO1 TMEM106B RPS4Y1 CRLF1 HOPX ADIRF MAD2L1 TOB1 SLC37A4 TM9SF3 GNG10 COMMD8 PLK1 CXCL13 CTNND1 TMEM165 RNASE1 RACGAP1 SKP2 DPM3 DMBT1 PRSS3 CCL19 LBR SRP9
NDNF TMEM106C MALL PDGFC MSMO1 RBM3 LSM5 COPS4 TSPAN13 CDH1 FGFR3 CBR4 TNFSF13B ACP5 SFTPB CCNF CYP51A1 PHTF2 TMT1A LSM7 ADCY3 CST3 ENG PRKAR2B PFDN4
SNRPG TMEM38B NDUFB6 CPB1 CPA3 RAD23B HADHA CAAP1 CDC45 IL7R INSIG1 PPA2 CHMP6 LAPTM4B RBX1 ITGB3BP PNPLA6 C1QA AMIGO2 CBX3 RCN2 MYBL1 ZBTB20 AKAP7 TBCD
DLGAP5 SPTSSA AIMP1 GTSE1 TYROBP SFTPA2 NUSAP1 SLC39A8 NEK2 ADGRF5 SLC17A3 DCXR EIF1AY SKIC8 GZMB RPS5 NRGN CCNA2 HMGB3 PHACTR2 MCM6 CXCL11 UFL1 PLA2G7 CALD1
RANBP1 RAB20 GINS2 FRG1 SMYD3 KYAT3 LAMP5 VWA1 NOTCH2 SMS LTBP1 SFTPC FST NSL1 HGSNAT FBXO3 NDUFA6 PKP1 ACVR1 USP1 UBE2N THYN1 C1GALT1C1 EAF2 GALNT3
NBL1 CYP2B6 ELOVL6 PRKACB CNIH4 GSTO1 CIT PRC1 MMP12 TRAPPC2L ELN CHKB MEX3D KLF5 ALG5 RNASE6 NUDT11 ENPP1 STEAP3 PLS3 ABHD10 NCAPD3 NPR3 CD40 BIRC5
EIF4E HMGN4 SPINT2 KIF18B TMPO REG1B NUDT1 SRGN PSMA2 FUCA1 CD48 ERLIN2 FANCL GALNT11 TK1 PENK CLEC7A COX7A2 KDELR2 HMGB2 GATA6 CXCL14 MMP9 PRRX2 PAGE4
AMD1 CCNE2 NETO2 VCAM1 CAPRIN1 HMMR PPP2R3C SIDT2 ABCD3 APIP PRDX2 MAT2B ATP8A1 MORF4L1 TMEM158 GPSM2 SNX11 GINS1 CDK1 DAPK1 UGT2B15 HMBS SH3BGRL PTTG3P SLC6A8
CTSZ DSE ARHGAP22 ZNF652 IFT74 SPC25 ATG3 SQLE ANP32E PCTP ZFAND6 ARHGEF12 PAK1IP1 CADM1 SNRPD2 CSE1L GALNT1 RUFY3 PHB1 SEH1L COMP CDH11 MET BRCA1

Decreased expression (249):
PUF60 FABP4 IRS2 PITX3 GNAS UCP2 OXTR SCGB2A1 NRCAM SLPI HSPA1A AQP3 CXCL8 PRAME HSPA2 MT1X MBD1 CDKN1A S100P EIF5A ADAMTS5 AKAP12 MX1 CRYAB JMJD6
MX2 F3 EMX2 ATF3 DHRS2 MFAP5 ZIC1 PROM1 TIMP4 FGF9 PODXL IRF1 KRT7 IFIT1 SNCA TNIP1 CXADR EGR1 C14orf132 MVP SGCE MCM2 RRAGD FOLR1 ABLIM1
CASP2 IFI44L CFB CP MPPED2 MGLL RBMS1 MRPS16 EIF2S3 C3 EDN3 RBM39 DNAJB2 MSX1 CCL20 CRABP2 BCAT1 SPTBN1 TFPI2 LRRFIP1 SERPINB2 ISG20 AZGP1 ZNF281 ANXA11
IFI16 EGFL6 FOSL2 APOD PEG10 MUC16 HOMER1 SCUBE2 LRP4 LTF FCGBP ARID5B ZYX CXCL1 CAST PFKFB3 SCGB1D2 ABCA1 ITGAM GAB2 PPP1R15A P4HA2 PLEKHB1 KLF6 BAG3
SYNE3 SERPINB8 OLFML3 FGB LRIG1 MT1F LAMA2 GOLGA8A BCL3 NFKBIA TENT5A TGFBR3 CA2 TNFRSF10B MAL PFKP BTG2 PSCA ERBB4 IFIH1 CEACAM1 ZFPM2 TRIP6 GSR DDX11
CARMIL1 SULT1A1 PKD1P1 IL6 AKR1C2 RAB11FIP1 SCRIB CX3CR1 MAP1LC3B TMPRSS4 ANXA3 AGAP1 IFI44 MAGEA3 IFRD1 RGS16 YBX3 FHL2 CSRP2 MEOX2 ABHD4 PLP1 C21orf91 SOBP TNFAIP3
TNFSF10 SORBS1 INAVA HERC5 AMDHD2 PPARG KHDRBS3 SLC1A3 RELB DDX21 CYP4B1 NPIPA1 DNMT3A BRD4 BMP7 PMAIP1 GLOD4 LOX MPDZ STC1 DOK5 HMOX1 INSR APOL2 IFI6
SLC2A10 FNBP1 ACKR3 TICAM1 CDA RBM25 ITPKB RUNX1T1 TRIB3 MME NCALD ASS1 ADA GRAMD2B FAM110B FADS3 RSRC2 UBR5 CRISP3 SNHG32 HIVEP2 H2BC5 EYA2 TAX1BP1 PAPPA
USP7 MTUS1 CSGALNACT1 FNDC3B DNAJA1 GADD45A SULT1A2 RGCC KLK10 PNMA2 CDV3 SOD2 PARD3 SLC39A4 HSPA12A G0S2 FMOD TNFAIP2 SOX4 SEMA3B SLC39A14 RRAD LYST STX4 MACF1
PSAP ADAM10 SP100 SCGB2A2 EGR3 PLK3 PDZK1 ABAT LIMK2 FOSL1 VCL ZNF91 ICAM1 POLDIP2 SYT17 HLA-B KLF4 CDK2AP2 CXCL3 UGT2B28 FHL1 SYNM CYC1 TNNC1

Gene list: SELENOI
selenoprotein I (NCBI Entrez Gene Database, 85465)
Link: https://ncbi.nlm.nih.gov/gene/85465
